Set: Asxl3 Bridges Bap1 Governs GSE145028 1
Species: Homo sapiens
Database: Enrichr library RNAseq Automatic GEO Signatures Human
Study: GSE145028
Set type: genes differentially expressed between conditions of a GEO RNA-seq study

Up-regulated or higher (250):
PEA15, GDF11, PJA2, GRN, KCNC3, SUGP2, STAT2, POLG, MXD4, NPC1, JAK1, NPTX2, RRBP1, PCDH19, MVD, SRGAP2, SRGAP2B, ARMH4, LUC7L, SH3GLB2, NHERF1, PTMS, MIB1, SFI1, IRS2,
LMNA, FREM2, AP1G2, JUP, IQGAP1, ESYT1, UBR4, INPP4A, KNL1, PLEC, GLG1, SMPD3, CALM1, NLRP1, DISP3, H2AC19, GOLGA2P7, IRF7, POLR2A, NSUN5P1, CPNE3, TUBB2A, ZFC3H1, HEXIM1, AP3B2,
CACNA1B, DYNC1LI2, FNBP1, MAP1LC3B, PCYT2, ABCA7, LMO4, PNPLA2, LSS, TM7SF2, PLXNA3, WASHC4, PYGB, PPP1R12C, MCAM, EEF2, FAM234A, CKB, PAIP2B, CLK1, VAMP1, BAIAP3, PDLIM7, UNC119, ASMTL,
H1-10, SRSF5, MAPK8IP3, LUC7L3, PTK7, RNASEH2C, CGN, DDX5, ATG16L2, FARP2, RETSAT, MINK1, CCNL2, POR, PPP1R13B, CCNYL1, VCL, SREBF1, BRD8, ACADVL, WDR26, CYTH2, ANKRD50, CIRBP, SMIM14,
CREG1, CLK2, VWA5B2, ATP1B1, UBR3, KLF5, ZNF83, PILRB, CAPRIN2, DGAT1, D2HGDH, TUFT1, MYO1E, PARP6, SMARCA2, TAOK2, MAN1B1, TXNIP, NDRG4, HELZ2, KIAA0513, ROGDI, LENG8, HERC2P2, PITRM1,
PEAK1, LLGL2, RHPN1, NPIPA1, SUGP1, SEC31B, SLC9A3, FLNB, AKAP13, SRSF6, PAXBP1, SNRNP70, DCXR, ALS2, KLHL29, PABPC1, ARL6IP1, H4C15, EPPK1, PTPN13, SESN3, FGD6, ATF5, BRD2, LTA4H,
GLCE, LRCH4, RSRP1, EFR3B, LAGE3, ACSL1, TMEM18, H1-0, SLC44A1, OSBPL6, JUND, PPL, CSRNP2, PODXL, GOLGA8A, TUBB4B, ZER1, CNNM4, PKD1, SDCBP, USP53, PCLO, CCNL1, CEMIP2, OGDH,
TPPP3, SPIRE2, PCDH17, PLCG1, PPFIA4, OGA, RPS6KA1, ZSWIM6, AMPH, PIM1, FLCN, SRRM2, PRKCA, ALDOC, EFNB2, H3-3B, NXF1, ABCD3, NPTXR, ADAM15, GOLGA8B, TOM1L2, KIFC2, NEU1, PAG1,
SPTAN1, B2M, FGFR1, SLC22A17, ATG4B, SUN1, HERC2P3, BICDL1, JMJD7-PLA2G4B, UNC45A, ODF2, PEG10, WSB1, EME2, SEMA6C, PDE4DIP, STARD9, INSIG1, WDR47, APAF1, NLGN2, RAP2A, ABHD3, MAST2, PCYOX1,
ANKZF1, HSPA1B, TMTC2, P3H1, CHCHD7, VGF, PNISR, CHTF18, ISYNA1, TUBGCP6, H2BC21, PTPRA, NAGK, CPNE1, ATOSA, PI4KAP2, AC240274.1, HEXD, IQGAP3, NEK9, APLP2, LGMN, H2AC6, TYK2, ARGLU1

Down-regulated or lower (250):
ABAT, ABCE1, ABR, ADD2, ADGRG1, ADNP, AGO2, AGPAT3, ALYREF, ANP32A, ANP32B, ANP32E, APEX1, ASCL1, ATIC, BAZ1B, BCL2L1, BRIX1, C1QBP, CACNA1A, CARMIL2, CCDC86, CCT3, CCT5, CCT6A,
CDH4, CDK5RAP2, CENPV, CEP41, CFAP298, CHD3, CHD7, CMIP, CNBP, CSDE1, DCX, DLL3, DLX1, DMTN, DNAJA1, DUSP26, E2F2, ECPAS, EFNA5, EIF4G1, EIF5A, ELAVL4, ENO1, EPCAM, EYA1,
FAR2, FGD3, FLI1, FOXM1, GADD45G, GPRC5B, GRIK3, GSE1, GTF2I, GTF3C6, HAUS1, HCFC1, HDGF, HIPK2, HMGA1, HMGB1, HNRNPA1, HNRNPA2B1, HNRNPA3, HNRNPD, HNRNPDL, HNRNPH3, HNRNPK, HNRNPL, HNRNPM,
HNRNPR, HNRNPU, HSPA8, HSPA9, HSPD1, HSPE1, IARS1, IGFBP5, ILDR2, INSM1, IPO5, IPO8, IRAK1, ISL1, IVNS1ABP, KIF26B, KPNB1, LDHB, LIG3, LMNB1, LMNB2, LPGAT1, LTAP1, MACROH2A2, MANEAL,
MAPK13, MATR3, MBNL3, MCM2, MCM7, MEAK7, MEOX2, MEX3A, MFSD2A, MLLT11, MORF4L1, MRPL12, MRPL15, MRPL3, MRTO4, MSI1, MSI2, MTHFD1, MTMR2, MVB12B, MYBBP1A, MYCL, MYO1C, MYO5B, NABP2,
NAE1, NFKB1, NME1, NPM1, NR2F1, NSD1, NSMAF, NUCKS1, NUDT3, NUP205, NUP62, PA2G4, PAICS, PDE1A, PES1, PFKFB2, PHF19, PHF2, PITPNM2, PPRC1, PPT1, PRKAR1B, PRKDC, PROM1, PRPF8,
PSMB5, PSMC3, PSPC1, PTGFRN, PTPA, PYCR1, RAI1, RAI14, RAN, RANBP1, RASSF6, RBBP8, RBM24, RBMX, RCC2, RCN1, REPIN1, RGS16, RGS8, RP11-382A20.3, RRM2, RTL6, RUNX1, SAXO6, SCN3A,
SCNN1A, SDK2, SEPHS1, SEPTIN11, SERBP1, SET, SETBP1, SF3B3, SHISAL1, SINHCAF, SLC20A1, SLC36A4, SLC38A1, SLC38A8, SLC39A10, SLC43A2, SLC43A3, SLC7A1, SMAD9, SMARCA4, SMCO4, SMS, SNRPD1, SNRPE, SOX1,
SOX4, SPOCK2, SPTBN2, SRC, SRM, SRP9, SRSF1, SRSF3, SSRP1, ST8SIA3, STAG2, SYK, SYTL5, TAGLN3, TCF12, TCF3, TFDP1, TFDP2, TLE5, TM7SF3, TMEM184A, TMPO, TNS3, TOMM40, TOX3,
TP53, TP53I11, TPM4, TRIT1, TRPM8, TTC39C, TUBB, UBL4A, UBTF, UCK2, UFC1, URB2, UTP20, VARS1, XPOT, XRCC5, ZBED1, ZFAT, ZMPSTE24, ZMYND8, ZNF362, ZNF385A, ZNF462, ZNF521, ZNF532
